Months Cryaan101D Cryaawt Lenses GSE57959 1
Mus musculus, Enrichr library RNAseq Automatic GEO Signatures Mouse

Study: GSE57959
Set type: genes differentially expressed between conditions of a GEO RNA-seq study

Up-regulated or higher (250):
Abcc8, Ace, Acer2, Adamts4, Ahcyl, Akr1b1, Aldh18a1, Aldh1a3, Aldh1a7, Antxr1, Anxa1, Arhgdig, Arsi, Aspm, Atp1a1, Atp8a2, Bex4, Birc7, Ca14, Cabp2, Camk4, Capn3, Ccdc69, Ccdc80, Ceacam10,
Celsr2, Ces2g, Chn2, Chrng, Cilp, Cimap1d, Ckap4, Clstn2, Clxn, Cntn6, Col4a1, Col4a2, Col4a4, Col4a5, Col4a6, Col6a3, Cpq, Cpt2, Cpxm1, Crabp2, Cryab, Cryba1, Crybb3, Crygb, Crygc,
Crygd, Cryge, Crygf, Crygn, Crygs, Cubn, Cyp4f18, D630045J12Rik, Dag1, Dbf4, Dctpp1, Ddi2, Dhx57, Dhx9, Dipk1a, Dpy19l1, Dpys, Dsc2, Dync2h1, Dynlt1b, Dynlt1f, Dyrk2, Edaradd, Eif4a-ps4, Eif4e,
Ell2, Emid1, Emilin1, Emilin2, Emilin3, Eno3, Enpp1, Epcam, Epn3, Erh, Ermap, Fam98a, Fas, Fbxo10, Folr1, Frem2, Fstl1, Fzd1, Galnt12, Galnt18, Gcg, Gclc, Gdf11, Gfap, Gja8,
Glb1, Glycam1, GM20390, Gm2223, Gm4952, Gm7334, Gm9795, Gng5, Gpx8, Grifin, Gstm5, Gstm6, Hacd1, Heph, Hmgcll1, Hmgcr, Hmgcs1, Hspg2, Htra3, Idh2, Idi1, Igf2bp2, Igsf9, Ipo8, Itga2,
Kcnj11, Knop1, Krt19, Lama2, Lamb1, Lamc1, Loxl1, Loxl2, Lrrtm2, Lrrtm3, Mal2, Gck, Mapk14, Marcksl1, Med7, Metap1, Mettl6, Mfap2, Mfge8, Mfsd2a, Mims2, Mki67, Mpped2, Ms4a5, Mthfd1l,
Mybpc1, Myo18b, Myo7b, Narf, Ncstn, Ndufa1, Nid1, Nobox, Npnt, Nras, Nrep, Nt5dc2, Ntn5, Nudcd1, Olfml3, Opn3, Pcp4, Pcsk5, Pde3b, Pdgfra, Pdia4, Pfkl, Pgam1-ps2, Pgam2, Pla2g4a,
Pla2g7, Plxna1, Podn, Polr2b, Polr2l, Prkg1, Prokr1, Pros1, Psat1, Ptprd, Lars1, Pygl, Raet1d, Rapgef5, Rasgrp1, Rhox3e, Rnh1, Robo1, Romo1, Ror1, Samd5, Scube1, Scube3, Serpinh1, Sf3b3,
Slc16a12, Slc16a3, Slc31a1, Slc35f3, Slc37a4, Slc38a4, Slc3a2, Slc40a1, Slc7a11, Slc7a13, Slc7a2, Slc7a6, Spag5, Sparc, Spon2, Spta1, Ssx2ip, St8sia2, Stat1, Stk26, Stxbp6, Sugp2, Sulf1, Svbp, Swi5,
Tacr1, Tagln2, Tbc1d7, Tenm2, Tenm3, Tmem132a, Tmem35a, Tmsb4x, Tnfaip6, Top2a, Trex1, Tspan12, Tspan6, Ttc39a, Tubb2a, Tvp23a, Ubl5, Uchl1, Uhrf2, Uqcr11, Ush1c, Wdfy4, Wnt5a, Xylt1, Zbed6

Down-regulated or lower (250):
2210016L21Rik, 2700049A03Rik, 2810025M15Rik, 3110053B16Rik, 5730507C01Rik, Abca7, AC152063.15, Acbd6, Adamtsl5, Adrm1, Ak5, Akap8l, Alg12, Amy1, Ankrd54, Aox1, Arhgef37, Arl6ip4, Arrdc2, Ascc1, Asl, Asprv1, Atat1, Atf5, Atn1,
Bcl7b, Btg3, Ca3, Cabyr, Calml3, Card11, Castor1, Catsper2, Cbx7, Ccdc124, Ccdc174, Ccdc180, Cd163, Cd300ld3, Cd46, Cdc37, Cdk10, Cdkn2b, Cenatac, Chchd5, Chchd7, Cirbp, Clasrp, Clta, Cnksr1,
Col11a2, Col8a2, Coq8a, Coro6, Cpz, Crebl2, Creld2, D7Ertd443e, Dbp, Dclk2, Ddb2, Ddit3, Ddit4l, Ddrgk1, Defb1, Dhrsx, Dnajb6-ps, Dym, Echdc2, Eef1d, Efhd2, Efr3b, Eif3f, Eif3g, Emp1,
Exosc6, Fip1l1, Fkbp2, Ftl1, Gata2, Gm12693, Gm14405, Gm14681, Gm3468, Gm45234, Gm9923, Gnao1, Gpank1, Gps2, Gsto1, Gtpbp6, H2-K2, Ppox, Hdac10, Hdac11, Hdac5, Hdgfl2, Hsd17b8, Hyi, Il3ra,
Inafm1, Ino80e, Inpp5k, Itga9, Izumo4, Jmjd6, Kifc2, Klc3, Krt12, Krt5, Lamp3, Leng8, Lgals4, Lmbr1l, Lmo7, Lnp1, Sap25, Lrrk2, Lsg1, Lypd2, Mal, Mapk10, Mapk4, Mcrip1, Mnd1,
Mobp, Mrpl2, Mrps18a, Mrps7, Mterf4, Mtg2, Muc21, Muc4, Myh14, Nabp2, Ndufb10, Ndufv1, Nit1, Nlrp5-ps, Nmrk2, Nol12, Nol3, Nop53, Npdc1, Nphp3, Npr1, Npy, Nrg4, Nsun5, Nudc,
Or1x2, Ovgp1, Pabpn1, Pacsin2, Pcsk4, Pcyt2, Pde8a, Pex5l, Phf1, Phf24, Pip4p1, Plekhb1, Plet1, Plp1, Pmm1, Pnrc1, Pold4, Polr2e, Pop5, Ppp1r15a, Prdx6, Mbp, Prxl2b, Psca, Ptms,
Ptov1, Ptprn, Rasgrf1, Rbm17, Rgr, Rgs4, Rhbdd3, Rhbdl1, Ring1, Rorc, RP24-77E13.12, Rph3al, Rpl14, Rpl28, Rpl28-ps1, Rpl9-ps7, Rplp2, Rras, Rsrp1, Rtn1, Sars1, Sart1, Serpinb6b, Slc24a2, Slc25a28,
Slc25a38, Slc35b1, Slc4a11, Slurp1, Smyd4, Snapc4, Snhg11, Snhg16, Snrpa1, Sntb2, Snx32, Sord, Spata7, Sqstm1, Stk11, Sult1c1, Sult2b1, Tbc1d17, Tfpt, Tgfbr3l, Timm13, Tinag, Tmem191, Traf3ip2, Trim3,
Trmu, Trpt1, Tspan32, Tspan4, Ttr, Tuba4a, Tulp1, Upf3a, Upk3bl, Utp11, Whr1, Xntrpc, Xpa, Xylb, Zcchc4, Zcwpw1, Zfand2b, Zfp419, Zfp524, Zfp566, Zfp622, Zfp641, Zfp688, Zfp708, Zwilch
